Organism: Homo sapiens
Source: Enrichr library LINCS L1000 Chem Pert
Set type: genes differentially expressed after treatment with a drug or compound
Resource: https://clue.io/

Up-regulated or higher (61):
- PRR16 (proline rich 16)
- PRR14 (proline rich 14)
- KDM4A (lysine demethylase 4A)
- IL12A (interleukin 12A)
- IDH3A (isocitrate dehydrogenase (NAD(+)) 3 catalytic subunit alpha)
- ALDH3A2 (aldehyde dehydrogenase 3 family member A2)
- EPS15 (epidermal growth factor receptor pathway substrate 15)
- CNOT3 (CCR4-NOT transcription complex subunit 3)
- MAPRE3 (microtubule associated protein RP/EB family member 3)
- COCH (cochlin)
- P2RY2 (purinergic receptor P2Y2)
- IDUA (alpha-L-iduronidase)
- GRK6 (G protein-coupled receptor kinase 6)
- ITIH4 (inter-alpha-trypsin inhibitor heavy chain 4)
- KIF22 (kinesin family member 22)
- HSPA1L (heat shock protein family A (Hsp70) member 1 like)
- MLNR (motilin receptor)
- PPFIBP2 (PPFIB scaffold protein 2)
- PRDM5 (PR/SET domain 5)
- AKT1 (AKT serine/threonine kinase 1)
- TAF6 (TATA-box binding protein associated factor 6)
- COPS7B (COP9 signalosome subunit 7B)
- IFNGR1 (interferon gamma receptor 1)
- HUNK (hormonally up-regulated Neu-associated kinase)
- KCNA3 (potassium voltage-gated channel subfamily A member 3)
- ARHGAP19 (Rho GTPase activating protein 19)
- MAPKBP1 (mitogen-activated protein kinase binding protein 1)
- ITPR1 (inositol 1,4,5-trisphosphate receptor type 1)
- CCR1 (C-C motif chemokine receptor 1)
- NPAS1 (neuronal PAS domain protein 1)
- PATJ (PATJ crumbs cell polarity complex component)
- COPZ1 (coat protein complex I subunit zeta 1)
- NRXN2 (neurexin 2)
- POU3F2 (POU class 3 homeobox 2)
- LMF2 (lipase maturation factor 2)
- NPAS2 (neuronal PAS domain protein 2)
- KDM6A (lysine demethylase 6A)
- JMJD7 (jumonji domain containing 7)
- CEBPZ (CCAAT enhancer binding protein zeta)
- WFDC8 (WAP four-disulfide core domain 8)
- ZKSCAN4 (zinc finger with KRAB and SCAN domains 4)
- RBCK1 (RANBP2-type and C3HC4-type zinc finger containing 1)
- XK (X-linked Kx blood group antigen, Kell and VPS13A binding protein)
- DYNC1LI2 (dynein cytoplasmic 1 light intermediate chain 2)
- DPT (dermatopontin)
- ATXN1 (ataxin 1)
- IFI44L (interferon induced protein 44 like)
- NPTN (neuroplastin)
- HSPG2 (heparan sulfate proteoglycan 2)
- CASQ1 (calsequestrin 1)
- ITGA2B (integrin subunit alpha 2b)
- ULK2 (unc-51 like autophagy activating kinase 2)
- CDKN2D (cyclin dependent kinase inhibitor 2D)
- CTNNA1 (catenin alpha 1)
- NSUN6 (NOP2/Sun RNA methyltransferase 6)
- CAPN10 (calpain 10)
- HUS1 (HUS1 checkpoint clamp component)
- NUDT18 (nudix hydrolase 18)
- P2RY14 (purinergic receptor P2Y14)
- NOS2 (nitric oxide synthase 2)
- TALDO1 (transaldolase 1)

Down-regulated or lower (87):
- SLC25A14 (solute carrier family 25 member 14)
- FAM32A (family with sequence similarity 32 member A)
- TMCO1 (transmembrane and coiled-coil domains 1)
- SKIC2 (SKI2 subunit of superkiller complex)
- CCN2 (cellular communication network factor 2)
- SOX11 (SRY-box transcription factor 11)
- CENPM (centromere protein M)
- NUP93 (nucleoporin 93)
- DCTN1 (dynactin subunit 1)
- SPR (sepiapterin reductase)
- EIF1AX (eukaryotic translation initiation factor 1A X-linked)
- HCK (HCK proto-oncogene, Src family tyrosine kinase)
- HIKESHI (heat shock protein nuclear import factor hikeshi)
- ZNF586 (zinc finger protein 586)
- FGFR2 (fibroblast growth factor receptor 2)
- ARHGAP25 (Rho GTPase activating protein 25)
- ATP6V1D (ATPase H+ transporting V1 subunit D)
- AURKA (aurora kinase A)
- JMJD6 (jumonji domain containing 6, arginine demethylase and lysine hydroxylase)
- BICD2 (BICD cargo adaptor 2)
- CARMIL1 (capping protein regulator and myosin 1 linker 1)
- CEP83 (centrosomal protein 83)
- HDGFL3 (HDGF like 3)
- HEBP1 (heme binding protein 1)
- GBX2 (gastrulation brain homeobox 2)
- ATXN7L1 (ataxin 7 like 1)
- ABCA5 (ATP binding cassette subfamily A member 5)
- ATG9A (autophagy related 9A)
- BNIP3L (BCL2 interacting protein 3 like)
- FNBP1 (formin binding protein 1)
- PLSCR3 (phospholipid scramblase 3)
- METRN (meteorin, glial cell differentiation regulator)
- BLVRA (biliverdin reductase A)
- RAB11B (RAB11B, member RAS oncogene family)
- RHOV (ras homolog family member V)
- CALM1 (calmodulin 1)
- RAC2 (Rac family small GTPase 2)
- CSTF2T (cleavage stimulation factor subunit 2 tau variant)
- KAT6A (lysine acetyltransferase 6A)
- EED (embryonic ectoderm development)
- SH3BP5 (SH3 domain binding protein 5)
- ADAMTS2 (ADAM metallopeptidase with thrombospondin type 1 motif 2)
- EML3 (EMAP like 3)
- CSH1 (chorionic somatomammotropin hormone 1)
- CCL18 (C-C motif chemokine ligand 18)
- GYS1 (glycogen synthase 1)
- ZNF451 (zinc finger protein 451)
- ESRRA (estrogen related receptor alpha)
- ARIH2 (ariadne RBR E3 ubiquitin protein ligase 2)
- CRY1 (cryptochrome circadian regulator 1)
- PPP1R17 (protein phosphatase 1 regulatory subunit 17)
- BSPRY (B-box and SPRY domain containing)
- DDX3X (DEAD-box helicase 3 X-linked)
- EHMT1 (euchromatic histone lysine methyltransferase 1)
- RECK (reversion inducing cysteine rich protein with kazal motifs)
- CREB3L1 (cAMP responsive element binding protein 3 like 1)
- CD84 (CD84 molecule)
- PSPH (phosphoserine phosphatase)
- BABAM2 (BRISC and BRCA1 A complex member 2)
- ANGPTL2 (angiopoietin like 2)
- AP3S2 (adaptor related protein complex 3 subunit sigma 2)
- NUS1P3 (NUS1 pseudogene 3)
- ELF5 (E74 like ETS transcription factor 5)
- DNAH3 (dynein axonemal heavy chain 3)
- COL9A2 (collagen type IX alpha 2 chain)
- EZH1 (enhancer of zeste 1 polycomb repressive complex 2 subunit)
- CTRL (chymotrypsin like)
- IARS2 (isoleucyl-tRNA synthetase 2, mitochondrial)
- GALNT2 (polypeptide N-acetylgalactosaminyltransferase 2)
- AMDHD2 (amidohydrolase domain containing 2)
- GNPDA1 (glucosamine-6-phosphate deaminase 1)
- BIN1 (bridging integrator 1)
- FCHSD2 (FCH and double SH3 domains 2)
- TSPAN3 (tetraspanin 3)
- GYPA (glycophorin A (MNS blood group))
- ARID5B (AT-rich interaction domain 5B)
- MAPKAPK2 (MAPK activated protein kinase 2)
- JPT2 (Jupiter microtubule associated homolog 2)
- EEF1D (eukaryotic translation elongation factor 1 delta)
- ARGLU1 (arginine and glutamate rich 1)
- HLTF (helicase like transcription factor)
- CCL5 (C-C motif chemokine ligand 5)
- CASP3 (caspase 3)
- SMNDC1 (survival motor neuron domain containing 1)
- GFPT1 (glutamine--fructose-6-phosphate transaminase 1)
- DSG2 (desmoglein 2)
- BIN3-IT1 (BIN3 intronic transcript 1)

Set: CPC010 PC3 24H-BRD-K85853281-10.0
